Gene list: LJP005 BT20 3H-GSK-690693-0.37
Species: Homo sapiens
Database: Enrichr library LINCS L1000 Chem Pert
Set type: genes differentially expressed after treatment with a drug or compound
Resource: https://clue.io/

Up-regulated or higher (49):
- A2M (alpha-2-macroglobulin)
- ACTA2 (actin alpha 2, smooth muscle)
- ANGPTL2 (angiopoietin like 2)
- CCNG2 (cyclin G2)
- CD36 (CD36 molecule (CD36 blood group))
- CDKN1B (cyclin dependent kinase inhibitor 1B)
- CHN2 (chimerin 2)
- CILP (cartilage intermediate layer protein)
- CRABP1 (cellular retinoic acid binding protein 1)
- CRIP2 (cysteine rich protein 2)
- DEPP1 (DEPP autophagy regulator 1)
- ENPP2 (ectonucleotide pyrophosphatase/phosphodiesterase 2)
- EPHB2 (EPH receptor B2)
- ERBB3 (erb-b2 receptor tyrosine kinase 3)
- FGB (fibrinogen beta chain)
- FGFR2 (fibroblast growth factor receptor 2)
- FLRT2 (fibronectin leucine rich transmembrane protein 2)
- GALNT6 (polypeptide N-acetylgalactosaminyltransferase 6)
- GPX3 (glutathione peroxidase 3)
- HBP1 (HMG-box transcription factor 1)
- IFI27 (interferon alpha inducible protein 27)
- IGF2BP3 (insulin like growth factor 2 mRNA binding protein 3)
- IGFBP1 (insulin like growth factor binding protein 1)
- IL17RB (interleukin 17 receptor B)
- LEFTY1 (left-right determination factor 1)
- LGALS1 (galectin 1)
- LGALS3 (galectin 3)
- MBNL2 (muscleblind like splicing regulator 2)
- MGP (matrix Gla protein)
- MT1E (metallothionein 1E)
- MTUS1 (microtubule associated scaffold protein 1)
- MX2 (MX dynamin like GTPase 2)
- PELI1 (pellino E3 ubiquitin protein ligase 1)
- PID1 (phosphotyrosine interaction domain containing 1)
- PRPF40A (pre-mRNA processing factor 40A)
- PSD3 (pleckstrin and Sec7 domain containing 3)
- PTGER2 (prostaglandin E receptor 2)
- RELN (reelin)
- RFTN1 (raftlin, lipid raft linker 1)
- SASH1 (SAM and SH3 domain containing 1)
- SAT1 (spermidine/spermine N1-acetyltransferase 1)
- SELENOP (selenoprotein P)
- SERPINB9 (serpin family B member 9)
- SFRP1 (secreted frizzled related protein 1)
- SPARCL1 (SPARC like 1)
- SYBU (syntabulin)
- TNFSF10 (TNF superfamily member 10)
- TRIM2 (tripartite motif containing 2)
- VAV3 (vav guanine nucleotide exchange factor 3)

Down-regulated or lower (33):
DDIT4, SLC2A5, CSTA, FOSL1, MS4A3, LTF, UAP1, HBEGF, S100P, SFN, JMJD6, COG2, IFRD2, TGFA, MAT2A, HAS2, RAP2B, SLPI, AMIGO2, CEACAM6, SPP1, TESC, HMGCS1, MSX1, MXRA7,
SRSF2, DNAJB1, MYH10, CRISP3, STK26, SLC25A14, S100A7, CEACAM8
